Organism: Homo sapiens
Source: Harmonizome dataset NIBR DRUG-seq U2OS MoA Box Gene Expression Profiles
Set type: drug perturbation
Association: gene-drug perturbation associations by differential expression of gene following drug perturbation
Measurement: gene expression by RNA-seq

Increased expression (12):
S100A6 RHOB ANO9 S100A10 RPL37A RPS15A S100A2 CCND2 CD63 IGFL2 ATOX1 XAGE1A

Decreased expression (19):
CLPTM1L, SERPINE1, ID1, TGM2, DHRS2, APOBEC3B, HDAC5, NNMT, TMEM127, TP53, STMN1, CITED2, GRN, FN1, UBE2C, LSM7, GRIPAP1, TSEN34, KLK6

Gene list: BB-85-NU70_10uM
Dose=10uM, Sotrastaurin, Protein Kinase PKC beta Inhibitors;Protein Kinase PKC alpha Inhibitors;Protein Kinase PKC epsilon Inhibitors;Protein Kinase PKC delta Inhibitors;Protein Kinase PKC theta Inhibitors targeting PRKCA, PRKCB, PRKCD, PRKCE, PRKCQ (Novartis, 10296883)
Link: https://pubchem.ncbi.nlm.nih.gov/compound/10296883
